Organism: Homo sapiens
Source: Enrichr library LINCS L1000 Chem Pert
Set type: genes differentially expressed after treatment with a drug or compound
Resource: https://clue.io/

Up-regulated or higher (8):
ADGRE5, CACNG4, CACNG5, DKK3, GAPDH, PTK2B, REX1BD, TRPM3

Down-regulated or lower (13):
ANK1 API5 JPT2 LGI1 MLEC PGAM1 PHKA1 POU3F2 SNHG20 ZNF787 ZNF79 ZNHIT3 ZNHIT6

Gene list: CPC005 MCF7 24H-bmy 45778-10.0
